Organism: Homo sapiens
Source: Enrichr library LINCS L1000 Chem Pert
Set type: genes differentially expressed after treatment with a drug or compound
Resource: https://clue.io/

Up-regulated or higher (103):
- BHLHE40 (basic helix-loop-helix family member e40)
- TBC1D31 (TBC1 domain family member 31)
- HLA-DRA (major histocompatibility complex, class II, DR alpha)
- KLK3 (kallikrein related peptidase 3)
- ALDH3A1 (aldehyde dehydrogenase 3 family member A1)
- CARMIL1 (capping protein regulator and myosin 1 linker 1)
- BLVRB (biliverdin reductase B)
- ATG3 (autophagy related 3)
- CDADC1 (cytidine and dCMP deaminase domain containing 1)
- CYLD (CYLD lysine 63 deubiquitinase)
- HTT (huntingtin)
- HSP90B1 (heat shock protein 90 beta family member 1)
- ADH5 (alcohol dehydrogenase 5 (class III), chi polypeptide)
- MIA2 (MIA SH3 domain ER export factor 2)
- SFN (stratifin)
- C5 (complement C5)
- CHD8 (chromodomain helicase DNA binding protein 8)
- ANKRA2 (ankyrin repeat family A member 2)
- ENPP1 (ectonucleotide pyrophosphatase/phosphodiesterase 1)
- PLXNA1 (plexin A1)
- ERLIN1 (ER lipid raft associated 1)
- ITCH (itchy E3 ubiquitin protein ligase)
- CLN3 (CLN3 lysosomal/endosomal transmembrane protein, battenin)
- OPLAH (5-oxoprolinase, ATP-hydrolysing)
- DERA (deoxyribose-phosphate aldolase)
- FSCN1 (fascin actin-bundling protein 1)
- DNAI2 (dynein axonemal intermediate chain 2)
- AQP1 (aquaporin 1 (Colton blood group))
- CCL5 (C-C motif chemokine ligand 5)
- ARL2BP (ARF like GTPase 2 binding protein)
- PODXL (podocalyxin like)
- EHMT1 (euchromatic histone lysine methyltransferase 1)
- POLR3F (RNA polymerase III subunit F)
- CCL25 (C-C motif chemokine ligand 25)
- REG1CP (regenerating family member 1 gamma, pseudogene)
- EPHA3 (EPH receptor A3)
- AKAP9 (A-kinase anchoring protein 9)
- ASMTL (acetylserotonin O-methyltransferase like)
- AGL (amylo-alpha-1,6-glucosidase and 4-alpha-glucanotransferase)
- SSTR3 (somatostatin receptor 3)
- CDC14B (cell division cycle 14B)
- COPE (coat protein complex I subunit epsilon)
- DDX31 (DEAD-box helicase 31)
- CCDC25 (coiled-coil domain containing 25)
- SNAPC3 (small nuclear RNA activating complex polypeptide 3)
- FN1 (fibronectin 1)
- APMAP (adipocyte plasma membrane associated protein)
- SMC1A (structural maintenance of chromosomes 1A)
- CREB3L1 (cAMP responsive element binding protein 3 like 1)
- HTR1B (5-hydroxytryptamine receptor 1B)
- RFPL2 (ret finger protein like 2)
- PTK2B (protein tyrosine kinase 2 beta)
- RPL18 (ribosomal protein L18)
- FPGS (folylpolyglutamate synthase)
- ADRB3 (adrenoceptor beta 3)
- DICER1 (dicer 1, ribonuclease III)
- APEH (acylaminoacyl-peptide hydrolase)
- ZNF768 (zinc finger protein 768)
- HTR5A (5-hydroxytryptamine receptor 5A)
- AOX1 (aldehyde oxidase 1)
- CACNA1I (calcium voltage-gated channel subunit alpha1 I)
- IFNGR1 (interferon gamma receptor 1)
- ATG9A (autophagy related 9A)
- EN1 (engrailed homeobox 1)
- RENBP (renin binding protein)
- CENPS (centromere protein S)
- AKR1B1 (aldo-keto reductase family 1 member B)
- AP1M2 (adaptor related protein complex 1 subunit mu 2)
- CEP97 (centrosomal protein 97)
- BNC2 (basonuclin zinc finger protein 2)
- EDEM3 (ER degradation enhancing alpha-mannosidase like protein 3)
- CDH4 (cadherin 4)
- NPAT (nuclear protein, coactivator of histone transcription)
- CROCCP3 (CROCC pseudogene 3)
- SYNRG (synergin gamma)
- CACNB1 (calcium voltage-gated channel auxiliary subunit beta 1)
- SH3BP5 (SH3 domain binding protein 5)
- LYRM1 (LYR motif containing 1)
- NEDD4L (NEDD4 like E3 ubiquitin protein ligase)
- EP300 (EP300 lysine acetyltransferase)
- CLN8 (CLN8 transmembrane ER and ERGIC protein)
- NQO2 (N-ribosyldihydronicotinamide:quinone dehydrogenase 2)
- B3GALT1 (beta-1,3-galactosyltransferase 1)
- PHGDH (phosphoglycerate dehydrogenase)
- CAPN10 (calpain 10)
- CEP68 (centrosomal protein 68)
- SPPL2B (signal peptide peptidase like 2B)
- ARHGAP25 (Rho GTPase activating protein 25)
- TRIM13 (tripartite motif containing 13)
- KIF5C (kinesin family member 5C)
- AFF1 (ALF transcription elongation factor 1)
- DKK3 (dickkopf Wnt signaling pathway inhibitor 3)
- ARID4B (AT-rich interaction domain 4B)
- ACSBG1 (acyl-CoA synthetase bubblegum family member 1)
- RFX1 (regulatory factor X1)
- AKAP8L (A-kinase anchoring protein 8 like)
- ALDH3A2 (aldehyde dehydrogenase 3 family member A2)
- ANKRD12 (ankyrin repeat domain 12)
- CLU (clusterin)
- ENSA (endosulfine alpha)
- TBP (TATA-box binding protein)
- CDHR1 (cadherin related family member 1)
- RGS5 (regulator of G protein signaling 5)

Down-regulated or lower (43):
- ABCC6 (ATP binding cassette subfamily C member 6)
- ABR (ABR activator of RhoGEF and GTPase)
- ACTL7A (actin like 7A)
- ADRA1A (adrenoceptor alpha 1A)
- ALOX5 (arachidonate 5-lipoxygenase)
- ALPG (alkaline phosphatase, germ cell)
- AMOT (angiomotin)
- AP3S2 (adaptor related protein complex 3 subunit sigma 2)
- ARHGDIA (Rho GDP dissociation inhibitor alpha)
- ARL6IP4 (ARF like GTPase 6 interacting protein 4)
- ATF7IP (activating transcription factor 7 interacting protein)
- BBLN (bublin coiled coil protein)
- BLMH (bleomycin hydrolase)
- CALCRL (calcitonin receptor like receptor)
- CAPN1 (calpain 1)
- CD27 (CD27 molecule)
- CDK10 (cyclin dependent kinase 10)
- CSTF1 (cleavage stimulation factor subunit 1)
- DCUN1D4 (defective in cullin neddylation 1 domain containing 4)
- DNTTIP2 (deoxynucleotidyltransferase terminal interacting protein 2)
- ECEL1 (endothelin converting enzyme like 1)
- EPRS1 (glutamyl-prolyl-tRNA synthetase 1)
- EYA2 (EYA transcriptional coactivator and phosphatase 2)
- FH (fumarate hydratase)
- GPAA1 (glycosylphosphatidylinositol anchor attachment 1)
- IL13RA1 (interleukin 13 receptor subunit alpha 1)
- IL16 (interleukin 16)
- JADE2 (jade family PHD finger 2)
- KCND2 (potassium voltage-gated channel subfamily D member 2)
- LINC01565 (long independently transcribed non-coding RNA 1565)
- LMAN1 (lectin, mannose binding 1)
- MEIS3P1 (Meis homeobox 3 pseudogene 1)
- MTMR7 (myotubularin related protein 7)
- PPFIBP2 (PPFIB scaffold protein 2)
- PPIA (peptidylprolyl isomerase A)
- PPP1R26 (protein phosphatase 1 regulatory subunit 26)
- PTGES (prostaglandin E synthase)
- PTMA (prothymosin alpha)
- SGF29 (SAGA complex associated factor 29)
- SLCO5A1 (solute carrier organic anion transporter family member 5A1)
- STX1A (syntaxin 1A)
- TCF20 (transcription factor 20)
- ZNF821 (zinc finger protein 821)

Gene set: CPC006 SNUC4 6H-elesclomol-10.0
